amoxapine-1513
Homo sapiens, Harmonizome dataset CMAP Signatures of Differentially Expressed Genes for Small Molecules

Set type: small molecule perturbation
Association: gene-small molecule associations by differential expression of gene following small molecule perturbation
Measurement: gene expression by microarray

Increased expression (99):
HPS1, IKBKB, DDIT4, KLHL24, FAS, TRIL, ABHD18, ARHGEF1, CRHR2, ADRA1D, SSTR5, PRAMEF11, CACYBP, ADPRM, NOTCH4, CHRNB2, TNK2, CPA4, CYP2C9, CDK18, GRIK5, ITIH2, GPRIN2, CACNA1I, NOX1,
CNTNAP1, APPBP2, CACNB1, SERPINF1, HLA-DPA1, HOXA11, ATP2B4, THAP9, EIF1AY, MPO, PIK3CD, SIGLEC7, CNN3, NELL2, IL6ST, APOM, ISG20, HMGCS1, CXCL6, SYN2, EFR3B, RAB3A, RBM5, CES3, REEP2,
NR6A1, ARHGAP33, LRRC37A3, CFTR, FER1L4, NOVA1, SLC12A8, SCG2, DYNC1LI2, THRB, BHLHE41, SPART, SWAP70, SLC4A4, MEGF6, TRPM3, RAPGEF5, OASL, UBA7, TMEM209, EPN2, GCNT3, WIPF1, HDAC7, PMEL,
PTHLH, TRIM10, TBC1D30, CLDN11, GOLGA2, MDM2, RPL10L, LHX6, TENT5C, SNHG14, RIF1, ARFGEF2, PRPH, FAM186A, HIVEP2, TFAP2A, ADCY7, GLYR1, PIK3R5, CD160, ASPN, IRS2, ZNF500, TAF9B

Decreased expression (97):
- ACADSB (acyl-CoA dehydrogenase short/branched chain)
- ACTG2 (actin gamma 2, smooth muscle)
- ADAM15 (ADAM metallopeptidase domain 15)
- AEN (apoptosis enhancing nuclease)
- APOLD1 (apolipoprotein L domain containing 1)
- ARC (activity regulated cytoskeleton associated protein)
- ASB9 (ankyrin repeat and SOCS box containing 9)
- B3GALT4 (beta-1,3-galactosyltransferase 4)
- BMP4 (bone morphogenetic protein 4)
- BTBD2 (BTB domain containing 2)
- C1orf105 (chromosome 1 open reading frame 105)
- C6orf47 (chromosome 6 open reading frame 47)
- C9orf40 (chromosome 9 open reading frame 40)
- CAPN15 (calpain 15)
- CATSPERZ (catsper channel auxiliary subunit zeta)
- CDK3 (cyclin dependent kinase 3)
- CEP70 (centrosomal protein 70)
- CHKB (choline kinase beta)
- CHST8 (carbohydrate sulfotransferase 8)
- CORO7 (coronin 7)
- CST6 (cystatin E/M)
- CYP2J2 (cytochrome P450 family 2 subfamily J member 2)
- DNAL4 (dynein axonemal light chain 4)
- DNMT3A (DNA methyltransferase 3 alpha)
- DUSP13B (dual specificity phosphatase 13B)
- DUSP5 (dual specificity phosphatase 5)
- EFHD1 (EF-hand domain family member D1)
- ENTREP1 (endosomal transmembrane epsin interactor 1)
- ERF (ETS2 repressor factor)
- FAAP100 (FA core complex associated protein 100)
- FAM30A (family with sequence similarity 30 member A)
- FBRS (fibrosin)
- FGD1 (FYVE, RhoGEF and PH domain containing 1)
- FHOD1 (formin homology 2 domain containing 1)
- FSD1 (fibronectin type III and SPRY domain containing 1)
- GFPT2 (glutamine--fructose-6-phosphate transaminase 2)
- GIT1 (GIT ArfGAP 1)
- GMPR (guanosine monophosphate reductase)
- GPR19 (G protein-coupled receptor 19)
- GRPR (gastrin releasing peptide receptor)
- H2AC14 (H2A clustered histone 14)
- HDAC5 (histone deacetylase 5)
- HERC5 (HECT and RLD domain containing E3 ubiquitin protein ligase 5)
- IL4R (interleukin 4 receptor)
- INPP5J (inositol polyphosphate-5-phosphatase J)
- IRF2BP1 (interferon regulatory factor 2 binding protein 1)
- KIF16B (kinesin family member 16B)
- KRT13 (keratin 13)
- MAP9 (microtubule associated protein 9)
- MC1R (melanocortin 1 receptor)
- MCOLN1 (mucolipin TRP cation channel 1)
- MEFV (MEFV innate immunity regulator, pyrin)
- METTL25B (methyltransferase like 25B)
- METTL8 (methyltransferase 8, tRNA N3-cytidine)
- MITF (melanocyte inducing transcription factor)
- MMACHC (metabolism of cobalamin associated C)
- MTG1 (mitochondrial ribosome associated GTPase 1)
- MUL1 (mitochondrial E3 ubiquitin protein ligase 1)
- MYO1E (myosin IE)
- NT5DC3 (5'-nucleotidase domain containing 3)
- PCDHB3 (protocadherin beta 3)
- PIDD1 (p53-induced death domain protein 1)
- PITPNM1 (phosphatidylinositol transfer protein membrane associated 1)
- PLEKHO2 (pleckstrin homology domain containing O2)
- PPM1F (protein phosphatase, Mg2+/Mn2+ dependent 1F)
- PPP4R3B (protein phosphatase 4 regulatory subunit 3B)
- PRELID3A (PRELI domain containing 3A)
- PROCR (protein C receptor)
- RAB30 (RAB30, member RAS oncogene family)
- RAD54L2 (RAD54 like 2)
- ROM1 (retinal outer segment membrane protein 1)
- S100A4 (S100 calcium binding protein A4)
- SETD1A (SET domain containing 1A, histone lysine methyltransferase)
- SFT2D2 (SFT2 domain containing 2)
- SKA1 (spindle and kinetochore associated complex subunit 1)
- SLC3A1 (solute carrier family 3 member 1)
- SNHG20 (small nucleolar RNA host gene 20)
- STRA6 (signaling receptor and transporter of retinol STRA6)
- SULT4A1 (sulfotransferase family 4A member 1)
- TESC (tescalcin)
- TESK2 (testis associated actin remodelling kinase 2)
- TFF2 (trefoil factor 2)
- THAP7 (THAP domain containing 7)
- TMC5 (transmembrane channel like 5)
- TMCC2 (transmembrane and coiled-coil domain family 2)
- TNFRSF11A (TNF receptor superfamily member 11a)
- TOP6BL (TOP6B like initiator of meiotic double strand breaks)
- TRIM5 (tripartite motif containing 5)
- UNC93B1 (unc-93B1 regulator of TLR signaling)
- UPP1 (uridine phosphorylase 1)
- USP36 (ubiquitin specific peptidase 36)
- VEGFB (vascular endothelial growth factor B)
- XAB2 (XPA binding protein 2)
- ZDHHC18 (zDHHC palmitoyltransferase 18)
- ZNF747 (zinc finger protein 747)
- ZNF76 (zinc finger protein 76)
- ZSCAN31 (zinc finger and SCAN domain containing 31)
